Set: Simultaneous Accessibility Single Nucleus GSE126074 1
Species: Mus musculus
Database: Enrichr library RNAseq Automatic GEO Signatures Mouse
Study: GSE126074
Set type: genes differentially expressed between conditions of a GEO RNA-seq study

Up-regulated or higher (250):
Aak1, Abca7, Ablim2, Adgrb1, Aifm3, Akap8l, Amph, Ano3, Arap2, Arfgef3, Arhgap32, Arpp19, Asap1, Atp1a2, Atp2b1, Atp2b2, Atp6v0a1, Baiap2, Bbln, BC030499, Bmp1, Brinp1, Brinp3, Ca10, Cacna1a,
Camk2a, Camk2d, Camk2n1, Camk4, Ccl27a, Cdr1, Cep57, Ces5a, Chek2, Chka, Chn1, Cnksr2, Cobl, Col6a1, Cpne5, Cpne6, Cpne9, Csmd1, Cyfip2, Cyp46a1, D130043K22Rik, Dbndd2, Dgkz, Cit, Dlgap1,
Dlgap2, Dmd, Dmtn, Dnm1, Dnmt3a, Dtnb, Egr1, Eno2, Enpp2, Epha10, Etnk1, Faah, Fbxw7, Fnbp1, Frrs1l, Fstl4, Fth1, Fut9, Fyco1, Gabbr2, Gabra1, Garnl3, Gjc3, GM10160, Gm29216,
Gm37102, Gpi1, Gpr26, Gria3, Gria4, Grin1, Grin2a, Grip2, Grm7, Habp4, Hdac4, Hycc2, Igfn1, Ildr2, Inf2, Iqsec1, Iqsec3, Kalrn, Kcna2, Kcnb1, Kcnip2, Kcnj9, Kcnma1, Kcnq2, Kcnt1,
Kctd16, Kif24, Kifc2, Klf9, Kndc1, Krt12, Ldhd, Lgi1, Lin7b, Lrp1b, Lrrfip1, Map1a, Map7, Mapk10, Mast3, Matk, Mbnl2, Mcf2l, Me3, Mgll, Mical2, Mical3, Mobp, Mroh1, Mrtfb,
mt-Co1, mt-Co2, mt-Co3, mt-Cytb, mt-Nd1, mt-Nd2, mt-Nd4, mt-Nd5, mt-Nd6, Mto1, Nap1l5, Napb, Ndst3, Nebl, Negr1, Nek1, Noct, Nos1ap, Nptn, Nsf, Numb, Ociad2, Olfm1, Osbpl1a, Osbpl3,
Oxr1, Pacsin1, Pcsk2, Pde10a, Pde1a, Peg3, Per3, Pex5l, Phactr1, Phf24, Pias4, Pitpnm3, Plcb1, Plec, Plekhg5, Plp1, Ppip5k1, Ppp2r5a, Mbp, Prkcb, Psd3, Pstk, Ptk2b, Ptprn, R3hdm1,
R3hdm2, Rab26, Rab3gap1, Rapgef4, Rasgef1a, Rasgrf1, Rasgrp1, Rbfox3, Rgs11, Rgs7bp, Rimbp2, Rims1, Rnf112, Rnf207, Robo3, Rogdi, Rph3a, Ryr2, Sat1, Schip1, Scn1a, Scn8a, Septin11, Septin4, Septin8,
Sh2d5, Shfl, Sipa1l1, Sirpa, Slc12a5, Slc17a7, Slc1a2, Slc24a2, Slc38a6, Slc60a1, Smpd4, Snap25, Snhg11, Sorbs2, Spag5, Spats2l, Speg, Sptbn4, Strbp, Stxbp5l, Sv2b, Syn2, Syne1, Syt1, Syt7,
Sytl2, Tacc1, Tafa1, Tango2, Thy1, Tmem181b-ps, Tmem191, Trank1, Trf, Trim9, Tspoap1, Ttc14, Ttyh1, Tulp1, Unc13a, Unc80, Usp2, Vwa5b2, Vxn, Wdr31, Zfp365, Zfp950, Zfr2, Zmynd8, Zranb2

Down-regulated or lower (250):
Eef1a1, Mn1, Actg1, Nup205, Gipr, Npm1, Ilf3, Lhx2, Map4k4, Adgrl2, Fbn2, Basp1, Xpo1, Itsn1, Neurog2, GM10718, Atp5f1c, Dynlt1f, Rtn4, Sptlc2, Odc1, Vim, Prdx4, Maged1, Igf2bp1,
Kif20b, Rpl7, Sema3c, Nono, Slc1a4, Tubb2b, Cenpf, Neurod6, Set, Snhg16, Kcp, Clmp, Rpl10a-ps1, Slc26a7, Zcchc14, Akr1c19, Samd14, Mki67, Maged2, Smc4, Atat1, Hmgb2, Top2a, Runx1t1, Fdps,
Plxnb1, Mex3a, H2az1, RP23-74O12.8, RP24-502D8.3, Tsg101, Vcan, Nrep, Sox4, Igfbpl1, Col9a3, Ndn, Jpt1, Dclk2, Ncam1, Epha3, Fxyd6, Slc29a4, Dlx1, Ezh2, Stmn1, Cdk1, Sema6c, Tmpo, Gm8355,
Banf1, Tmem131l, Ttc28, Gjc1, Mycn, H3f3a, Ran, Gpr85, Cd24a, Cacng4, Fn1, Cd1d1, Plxna4, Fasn, Npc2, Eef1b2, Erh, Draxin, Eif1b, Nasp, Bub1, Btf3, Marcksl1, Pcna, Cntn2,
Dchs1, Plppr3, D430019H16Rik, Igsf3, Selenok, Gmip, Id2, Mis18bp1, Hspa8, Stmn2, Rbmx, P2rx2, Pou3f3, Hnrnpa1, Plppr1, Selenoh, Hmgn1, Gap43, Rpl15-ps3, GM10800, Frmd4b, Syt4, Ptma, Sox11, Eef1g,
Ddah2, Peli1, Fabp5, Ccar1, Tkt, Zfta, Prim1, Smarcc2, Kdm1a, Hnrnpab, Tnc, Rimklb, Igf1r, Ctnnb1, Ptprz1, Nfib, Tubb5, Crlf1, Hs6st2, Hnrnpk, Hnrnpa2b1, Rps3a1, Ptprk, Syne2, Eomes,
Zbtb18, Cenpe, Klhl7, H3f3b, L1cam, Serinc1, Tubb3, Sncaip, Cetn3, Mad2l2, Meis2, Kif26a, Cdkn1c, Plxna3, Igfbp2, 2810408A11Rik, Map3k20, Strip1, Cct4, Gm15387, Tubb2a, Gpm6a, Canx, Mpped1, Chl1,
Map1b, Semp2l1, Cdh2, Casp3, GM20721, Ip6k2, Sdc1, Tspan6, Ptn, Marcks, Arhgap28, Srsf3, Ntsr1, Uchl3, Ptpro, Aspm, Nnat, Gpc2, Cd200, Hdac2, Ubb, Mtss1, Pdia6, Frmd4a, Hspa5,
Trim67, Foxg1, Wsb1, Cnr1, Neurod2, Hmgcs1, Prdx2, Eif4g2, Psmb1, Csrp2, Crmp1, Rps9, Mfap2, Bex4, Rtn1, St8sia2, Zfp57, Hsp90aa1, Fabp7, Dpysl5, Rcor2, Cnn3, Gm15500, Psenen-ps, Smad5,
Sema4g, Rnf5, Nsg2, Cct2, Hnrnph1, Mcm7, GM10720, Hsp90ab1, Nme1, Pafah1b3, Rlbp1, Slc17a6, Bzw2, Hes6, Sybu, Satb2, 2410002F23Rik, Dpysl3, Ube2c, Sfrp1, Hmgb3, Sla, Tuba1a, Nsg1, Cct3
